Gene list: CPC003 VCAP 24H-cct 018159-10.0
Species: Homo sapiens
Database: Enrichr library LINCS L1000 Chem Pert
Set type: genes differentially expressed after treatment with a drug or compound
Resource: https://clue.io/

Up-regulated or higher (120):
AOX1 IL2RB BICD2 LDB3 PTMA ALDH7A1 LMO4 ISG20 MYO1F BAIAP3 PPP2R5D CNPPD1 CIAPIN1 KAZN PRPF18 STK17A NPHP4 EPM2A GNL3L INF2 KRT5 KLK2 CHD5 EIF2B3 TAX1BP1
HNRNPH2 FUBP1 ABI2 DNMT1 CELF2 RBCK1 ALOX5AP CYP2C9 GNRHR PARD3 RAB15 NRXN3 TPI1 CRB1 BBIP1 NUDT9 NCKAP1 RIPOR1 MEAK7 MVB12B HTR5A NAV2 CDV3 PKP3 TAPBPL
DLGAP2 PRR16 MAPKBP1 GTPBP8 DUSP11 NOC2L SPATA6 DTNA EBP NRF1 ARID4B CYP1A2 CPSF7 ING1 ASPN SASH3 EPS8 CA4 RELB FAM182B DEFB1 FNDC3B ABCC6 PMS2P3 ATF2
CAPRIN1 CACNA1G DUSP7 DYNC1LI2 LYPLA1 TAFAZZIN ABCC4 FLT1 NRXN2 FKBP1A CAD OAT INO80B DPYSL4 CCKAR LOC100170939 OR10J1 DENR MAMLD1 TBC1D1 HAVCR1 RPAP1 UGDH FLNA NSUN5
KLHL22 KCNK5 DPT DDR2 KCNMA1 CCND2 RERGL FERMT2 EPHX2 ELL2 ARMC6 L1CAM TM9SF1 MMP2 FMR1 ALDH3B1 CARD8 MLN CRBN P2RY2

Down-regulated or lower (83):
- ABLIM1 (actin binding LIM protein 1)
- AHNAK (AHNAK nucleoprotein)
- AKR1C1 (aldo-keto reductase family 1 member C1)
- ALOX12 (arachidonate 12-lipoxygenase, 12S type)
- ANKRD36BP2 (ankyrin repeat domain 36B pseudogene 2)
- APOC4 (apolipoprotein C4)
- APOE (apolipoprotein E)
- ARHGAP28 (Rho GTPase activating protein 28)
- ASGR2 (asialoglycoprotein receptor 2)
- ATP4A (ATPase H+/K+ transporting subunit alpha)
- ATP6V1D (ATPase H+ transporting V1 subunit D)
- B9D2 (B9 domain containing 2)
- BABAM2 (BRISC and BRCA1 A complex member 2)
- BAHD1 (bromo adjacent homology domain containing 1)
- BBX (BBX high mobility group box domain containing)
- BCAT1 (branched chain amino acid transaminase 1)
- BCLAF1 (BCL2 associated transcription factor 1)
- CA12 (carbonic anhydrase 12)
- CD40 (CD40 molecule)
- CD86 (CD86 molecule)
- CDC42EP2 (CDC42 effector protein 2)
- CDK10 (cyclin dependent kinase 10)
- CDK2 (cyclin dependent kinase 2)
- CDKL5 (cyclin dependent kinase like 5)
- CELSR3 (cadherin EGF LAG seven-pass G-type receptor 3)
- CHMP6 (charged multivesicular body protein 6)
- CIAO3 (cytosolic iron-sulfur assembly component 3)
- CIZ1 (CDKN1A interacting zinc finger protein 1)
- CLTA (clathrin light chain A)
- CNIH1 (cornichon family member 1)
- COL18A1 (collagen type XVIII alpha 1 chain)
- COL5A1 (collagen type V alpha 1 chain)
- COL6A1 (collagen type VI alpha 1 chain)
- CPNE6 (copine 6)
- CYLD (CYLD lysine 63 deubiquitinase)
- DAXX (death domain associated protein)
- DHDDS (dehydrodolichyl diphosphate synthase subunit)
- DSG2 (desmoglein 2)
- ECEL1 (endothelin converting enzyme like 1)
- EED (embryonic ectoderm development)
- EGFR (epidermal growth factor receptor)
- EIF3H (eukaryotic translation initiation factor 3 subunit H)
- ESRP2 (epithelial splicing regulatory protein 2)
- ESS2 (ess-2 spliceosome associated protein)
- ETV6 (ETS variant transcription factor 6)
- EXOSC4 (exosome component 4)
- FAM163A (family with sequence similarity 163 member A)
- FERMT2 (FERM domain containing kindlin 2)
- FGFR2 (fibroblast growth factor receptor 2)
- FOLH1 (folate hydrolase 1)
- FTSJ1 (FtsJ RNA 2'-O-methyltransferase 1)
- GABRA4 (gamma-aminobutyric acid type A receptor subunit alpha4)
- GDI2 (GDP dissociation inhibitor 2)
- GM2A (ganglioside GM2 activator)
- GPX7 (glutathione peroxidase 7)
- GRB10 (growth factor receptor bound protein 10)
- GUCY1A2 (guanylate cyclase 1 soluble subunit alpha 2)
- HLA-DMA (major histocompatibility complex, class II, DM alpha)
- HMGCS1 (3-hydroxy-3-methylglutaryl-CoA synthase 1)
- HROB (homologous recombination factor with OB-fold)
- ICA1 (islet cell autoantigen 1)
- IL1B (interleukin 1 beta)
- KIF14 (kinesin family member 14)
- KIFBP (kinesin family binding protein)
- KLHL21 (kelch like family member 21)
- ME2 (malic enzyme 2)
- NOP14-AS1 (NOP14 antisense RNA 1)
- NOS3 (nitric oxide synthase 3)
- NOTCH1 (notch receptor 1)
- NUP133 (nucleoporin 133)
- PHKB (phosphorylase kinase regulatory subunit beta)
- PRKACA (protein kinase cAMP-activated catalytic subunit alpha)
- QTMAN (queuosine-tRNA mannosyltransferase)
- RETREG2 (reticulophagy regulator family member 2)
- RRN3 (RNA polymerase I transcription factor RRN3)
- SLC35F6 (solute carrier family 35 member F6)
- SPP1 (secreted phosphoprotein 1)
- STAT5B (signal transducer and activator of transcription 5B)
- STXBP1 (syntaxin binding protein 1)
- UBE3B (ubiquitin protein ligase E3B)
- YJU2 (YJU2 splicing factor homolog)
- ZMIZ1 (zinc finger MIZ-type containing 1)
- ZNF91 (zinc finger protein 91)
